GSE199606_2_v_7_csf2_mouse
Mus musculus (genes given as human orthologs), Harmonizome dataset RummaGEO Gene Perturbation Signatures

wt 12h lung sex female strain c57bl/6n treated ricin time (h) 12 wild type cells vs ko 4h lung sex female strain c57bl/6n treated ricin time (h) 4 csf2ra / cells (RummaGEO, )

Study: GSE199606
Link: https://rummageo.com/term-search?q=GSE199606
Set type: gene perturbation
Association: gene-gene perturbation associations by differential expression of genes across RNA-seq samples from NCBI GEO
Measurement: gene expression by RNA-seq

Increased expression (251):
SPARCL1, TRPM7, MGRN1, COL4A5, MDK, TMED8, HDAC11, HACD3, NPR2, ARHGEF38, PLEKHH2, PPTC7, FLCN, ARHGAP1, WNT9A, RSAD1, GZF1, TUBGCP3, GPR155, IGSF3, SNRNP200, SETX, CPLX2, FBLN5, CD276,
PHEX, KIAA1328, ARL6IP1, CD81, EBPL, IRX5, TRANK1, ACOXL, TMEM86A, CEP72, SEMA3E, DPP4, HP1BP3, FAAH, GABARAPL1, CARD6, MFSD6, CTXN2, NEMP2, UVSSA, SYT14, SHPRH, DLG3, TRIM23, CD99L2,
ELOVL5, TSC1, XYLT2, ACY3, NPNT, CAVIN2, METTL27, BCAS3, GLT1D1, DCAF11, ATP6V1A, PRPS2, ARID2, SMPDL3A, ZNF526, AKAP8, TXNDC16, ANG, SH3GL2, COX7A2L, IP6K2, PCDH17, CADM1, SLC4A5, NCEH1,
LAMB3, SS18, IGFBP2, DDB2, TMEM71, HSD17B11, RPA1, IL17RE, VPS13B, TESK2, SCPPPQ1, SLC9B1, THSD4, POU2F1, VEZT, PCYT1A, RAD50, GRAMD1B, ZNF280C, MYO1B, PRXL2C, SLC30A8, TRNP1, ST3GAL6, FGFR2,
ASTN2, CERS3, COL4A6, RAD21, SETD3, PCMTD1, NXPE4, COLGALT2, CCDC152, TTC13, CNOT6L, UHMK1, MIGA1, PIK3CA, C4orf33, ASAH2, FAM76B, ARHGAP44, UPK1B, OCIAD2, CBX5, P2RX3, HEXD, S100G, WFDC1,
WDR37, ITPR3, GNB4, SLC22A5, CIRBP, PAMR1, TMPRSS2, NOP53, MPV17L, SLC38A7, GPNMB, RASGRF2, C16orf89, GANC, OGN, IRS1, NIPA1, C5, CREBRF, PDGFD, ENPEP, SEPHS1, SPOCK2, COL4A3, KLF11,
SGSH, COL4A4, ASXL2, TIMP2, CFAP20DC, MYCT1, EPHB6, XRN1, SEC16B, RB1CC1, APLP2, NREP, CNKSR3, CDC42EP3, RBP1, CCDC82, RNASE4, ASAH1, RBM41, LAMA3, CCNI, THBS3, ZBTB25, TLCD5, ECM2,
SEMA3A, SYF2, NR2C2, RWDD2A, PDLIM2, HEPH, CLDN18, TAFA1, WDR45, HS2ST1, SNX14, STC1, AZIN2, GSTT1, PAPLN, ARHGEF9, EPB41L4A, POU6F1, TNRC6A, MMP11, ATM, MALRD1, MSH3, ALCAM, UAP1L1,
CPED1, DCAF6, PHF14, DNM3, URI1, C2CD4D, CPD, FKBP9, MTFR1L, PI4K2B, CDC25B, RSU1, SLC25A53, OXR1, PDK1, SEMA3B, GAS6, EME2, ZBTB20, NT5E, VAMP1, PYROXD2, VPS39, GPIHBP1, HNMT,
PCMTD2, RNF43, PHAF1, GLB1L2, MSI2, PPFIBP2, SCAI, TGFBR3L, LEPROT, INSIG1, SLC2A9, TRIM10, MYL12B, MYH13, GULP1, DIPK2B, ABI3BP, KLK8, ING1, SLC12A6, FGF1, APMAP, STMN2, ZNF512B, TRPC7,
UBXN7

Decreased expression (376):
IGFBP4, MRPS16, UGGT1, CSF2RB, TFG, TIMM17B, PNP, AVEN, VDR, LMAN2, PPP1R3D, C5AR2, SEC61A1, KRT28, MRPL54, PSMG1, PRR16, OLFM1, LRP2, PGF, DIS3L, SND1, STIP1, KLHDC7A, GAR1,
DDX56, TIMMDC1, IMPDH2, GADD45GIP1, SGF29, AHSA1, NABP1, CREB3L1, EDF1, ACSM1, IDH3B, DBX2, NEDD8, TUBB4B, KRTCAP2, LARP1B, NBAS, SEC23B, BACC1, REXO2, TMEM258, C11orf24, SELP, KLHDC4, HSPD1,
LOXL1, SEMA6B, EFR3B, DUSP13A, VCP, RTN4, SH2D7, F10, EFEMP2, MDH2, COL8A1, MRPL38, CDC34, LSR, PA2G4, MRTO4, ABCG1, P2RY13, SOX9, CAD, ATIC, THOP1, SEPTIN5, PYGL, HDGF,
EDN1, SLC39A7, DPP9, RRBP1, PFN1, SLC39A14, HSPBP1, PDIA6, EMILIN1, P4HB, AMMECR1, MYDGF, MARS1, PHLDA3, UNC119, CNPY3, ATP5F1B, MRPS7, TARM1, EEF1G, GFER, GABRR2, COX5A, RARA, CHLSN,
SDHAF2, CRY1, PDIA3, MXD1, GDPD2, TRIR, NANS, IL6ST, TFDP1, TOP1MT, TMEM254, DMXL2, NEK6, MTMR7, SHMT2, ECI2, HARS1, RPIA, ARPC1B, BCL3, XBP1, PRAF2, FGG, LENG9, MRPL15,
RASL11A, FTH1, HDAC6, SLC16A10, PGAM1, MINPP1, PSMD2, KMT5A, FGA, CAP2, ACACA, C11orf96, UQCRC1, HTR2C, IPO4, ZNHIT1, HCN1, ITGA7, SURF4, CKAP4, CD300LF, TEAD3, PTGES2, FBL, RASD1,
SOX6, TINAGL1, PHB2, TNFSF14, PCBP1, ELL, ELF3, CXCR2, ZNRD2, TRAPPC13, UBTD1, MMP9, CHCHD1, LRRC59, KSR1, NOA1, MAFA, PSMB5, KDELR2, TBC1D2, AARS1, AIMP2, GUCD1, NOL6, IL1RAP,
FLOT1, TGM2, C5AR1, TOMM6, PSTPIP2, HAS1, TNFRSF1A, POLR1A, TREM1, MCRIP2, MVP, DYNLL1, PDIA4, MRPL12, DGAT1, MPG, CP, MRC1, CALR, PPP1R3B, MYD88, RCC1, ANTXRL, HDLBP, SCAMP4,
POP1, PTGES3, COX18, TKT, ISYNA1, CCL17, INHBA, FDPS, SAE1, ADTRP, SBNO2, HDC, TIMM13, MALL, OLFM4, LTB4R, CPT1B, SIM2, NOC4L, MVD, SORCS2, OLR1, SNRPA, TUBB, FOXRED1,
GDF15, DDIT4L, RELT, GSR, SRPRB, AMBP, HSD3B7, EPS8, CLDN2, SDF2L1, HGH1, CHID1, NKX3-1, VARS1, CLPB, MMP19, MED24, RIT2, SLC2A1, MIF, TIMP1, CRELD2, CLUH, YBX3, SLC11A1,
KCNN3, JPT2, ALG3, HSPB1, ALG9, HYOU1, RNF149, EHBP1L1, COQ8B, COPE, PGD, GFM2, CTPS1, CDK2AP1, FEM1A, ALDH1A3, PILRA, KLHL26, UBE2M, SRM, TRH, DDX39B, CCND3, ORM1, S100A11,
CLPTM1L, SEC61B, ITGAM, MAGT1, UQCC2, CDCA7, PTX3, SERPINH1, CMTM6, PTPN1, CPNE4, PPP1R14B, FAT2, DNAJB11, TUFM, FABP1, RRP12, SLC7A5, ALPL, IL1R2, CH25H, GADD45G, GZMH, HACD2, WDR12,
POLD2, ST3GAL4, ANKRD22, CDK2AP2, TPM1, CD33, TFEC, STT3A, DUSP6, EIF5A, DRD2, KERA, MED19, DNAJA3, LMAN1, CCR1, PPIF, VAPA, SNX3, SLC16A6, IBTK, TUBA1C, FHL3, CCDC22, AKT1S1,
TIRAP, SYNPO2, KHDRBS3, MOGS, FLNC, CAPNS2, DAB2, PKM, RAB44, SCG2, SOD2, WDR46, PPARG, RPN1, NR2C2AP, AACS, FST, CYC1, COQ2, LRP8, LSM2, CCDC86, AFG3L2, SLC25A3, RUVBL1,
APBA3, PARM1, SYNE4, CLDN3, GTF2F1, TEX2, LRPPRC, SYN1, FASTK, MANF, CCL2, SLC40A1, ASPRV1, CYP7B1, SOCS3, GPATCH4, POLR2H, UBE2G2, PLAC9, ERP44, SUSD6, ADSL, HSPA5, ITGAX, LAP3,
ALG8
